Organism: Mus musculus (genes given as human orthologs)
Source: Harmonizome dataset RummaGEO Gene Perturbation Signatures
Set type: gene perturbation
Association: gene-gene perturbation associations by differential expression of genes across RNA-seq samples from NCBI GEO
Measurement: gene expression by RNA-seq

Increased expression (1007):
ABAT, ABCA2, ABCB9, ABCD2, ABHD11, ABHD3, ABHD4, ABHD6, ABI1, ABLIM1, ABR, ACAA2, ACACA, ACADL, ACADVL, ACO2, ACOT11, ACOT13, ACOX1, ACSBG1, ACSL3, ACSL6, ACSS1, ACSS2, ACSS3,
ADAM23, ADCY2, ADD3, ADGRL2, ADHFE1, ADK, ADRB1, AFF1, AGA, AGL, AGMO, AGPAT3, AGT, AGTRAP, AHCYL1, AHCYL2, AIFM3, AK1, AK3, AK4, AKT2, ALDH1L1, ALDH2, ALDH4A1, ALDH5A1,
ALDH6A1, ALDH7A1, ALDH9A1, ALDOA, ALDOC, ALPK1, ALPL, ALS2CL, AMIGO1, AMIGO2, AMOT, AMPD2, AMT, ANGPTL4, ANK2, ANKH, ANKRD29, ANKRD40, ANKS1A, ANXA5, AOX1, APBA2, APLN, APLP1, APOE,
APPL2, AQP4, ARAP2, ARFGEF2, ARHGAP18, ARHGAP26, ARHGAP5, ARHGEF12, ARHGEF19, ARHGEF26, ARHGEF4, ARID5A, ARRB1, ASB8, ASRGL1, ASS1, ATF7, ATL2, ATOSA, ATP13A4, ATP1B2, ATP5F1C, ATP5F1D, ATP5F1E, ATP5MC3,
ATP5PB, ATXN7L1, AXL, B3GALT1, B3GALT5, BAALC, BAG1, BAZ2B, BCAN, BCAR1, BCL2, BHLHE40, BKGD, BMP2K, BMPR1B, BOC, BSG, BTBD17, BTG2, BTN2A2, C10orf71, C1orf198, C1QTNF5, C2orf42, C4orf33,
CA2, CA5B, CADM1, CAMK2G, CAPN2, CASKIN1, CASTOR1, CAVIN3, CBS, CC2D2A, CCDC136, CCDC141, CCDC183, CCDC190, CCDC50, CCDC80, CCDC85A, CCDC9B, CCN1, CCNB1IP1, CCND2, CCNG1, CD38, CD63, CDC42BPA,
CDC42EP4, CDH10, CDH19, CDH2, CELSR1, CEP128, CEP15, CEP85L, CHCHD10, CHCHD3, CHD1L, CHI3L1, CHRDL1, CHST1, CHST10, CIDEA, CIDEB, CIMAP1A, CKAP5, CKB, CLASP2, CLDN10, CLMN, CLU, CLUH,
CMTM5, CMYA5, CNTFR, COL4A5, COLGALT2, COMMD6, COPZ2, CORO2B, COX10, COX14, COX4I1, COX5A, COX6A2, COX7B, CPE, CPEB4, CPT1A, CPT2, CRAT, CRB2, CREG1, CRIPTO, CROT, CS, CSDC2,
CSGALNACT1, CSRP1, CTBS, CTH, CTNNA1, CTSF, CTSO, CTXND1, CXCL14, CYB5B, CYP4V2, CYTH1, DAAM2, DAB1, DAPP1, DAZAP2, DBNDD2, DBP, DBT, DBX2, DCAF8, DCLK1, DCTD, DCXR, DDAH1,
DDHD1, DDIT4L, DDT, DEPDC5, DEPTOR, DGKB, DHCR24, DHDH, DHRS3, DHX35, DIO2, DIP2B, DIPK1C, DKK3, DLC1, DLG5, DMTF1, DNAAF9, DNM2, DOCK7, DOK7, DOP1B, DPY19L3, DRP2, DSPP,
DTNA, DUSP1, DUSP22, DZIP1L, ECH1, ECHS1, ECI2, EDNRA, EEA1, EFCAB14, EFEMP1, EFHD1, EFNA4, EFR3B, EGFL6, EGFR, EIF2AK2, EIF4G1, ELAPOR2, ELMO2, ELOVL2, ELOVL5, EMC2, EMC3, EMC8,
EMP2, EMX2, ENHO, ENTPD2, ENTREP1, EOGT, EPB41L5, EPHB1, EPHB4, EPHX1, EPHX2, EPS15, ERBB2, ESRRA, ETNPPL, EVA1A, EZH1, EZR, FABP5, FADS1, FADS2, FADS3, FADS6, FAH, FAM107A,
FAM13C, FAM151A, FAM163A, FAM171B, FAM184A, FAM20A, FARP1, FARS2, FBLN1, FBRSL1, FBXO2, FBXO44, FCGRT, FCSK, FDFT1, FERMT2, FEZF2, FGD4, FGD6, FGF1, FGFR1, FGFR2, FGFR3, FGFRL1, FJX1,
FKBP10, FMN2, FMNL2, FMO1, FMO4, FNBP1, FOLH1, FOXO1, FOXRED1, FREM1, FREM2, FRMD4A, FRMPD1, FSTL1, FTH1, FXYD1, FXYD3, FZD2, FZD7, G6PD, GABBR1, GABRA4, GABRB1, GABRG1, GADD45G,
GAL3ST4, GALNT5, GANC, GAPDH, GAREM1, GAREM2, GARIN4, GASK1A, GATAD1, GBE1, GCA, GCK, GCLM, GCNT4, GCSH, GDF10, GDPD2, GFAP, GHRL, GINM1, GJA1, GJB6, GLB1L, GLDC, GLI1,
GLI2, GLI3, GLIPR2, GLIS3, GLRX2, GLUD1, GLUL, GMNN, GNA12, GNA13, GNAO1, GPAM, GPC5, GPC6, GPD2, GPM6A, GPM6B, GPR146, GPR179, GPR33, GPR37L1, GPRC5B, GPT, GPX4, GRAMD2B,
GREB1, GRHL1, GRIN2C, GRINA, GRK3, GRM3, GSTZ1, GULP1, H3C13, HACD2, HACD3, HADH, HADHB, HAPLN1, HDAC8, HDHD5, HEBP1, HEPACAM, HEPH, HERC6, HES1, HES5, HGF, HHATL, HHIPL1,
HIBADH, HIF3A, HIPK2, HIVEP3, HK1, HMCN2, HMGCR, HMGCS1, HMGCS2, HNRNPL, HOPX, HPDL, HRH1, HSD11B1, HSDL2, HSPA2, HSPA4L, HSPB8, HTRA1, HYAL1, HYKK, ID2, ID3, ID4, IDH2,
IDH3B, IDI1, IDUA, IGDCC4, IGFBP2, IGFBP5, IGSF11, IGSF3, IKBKG, IL11RA, IL17B, IL18, IL33, IMPA2, INPPL1, INSIG1, IQSEC1, IRAK2, ISCA2, ITGA6, ITGA7, ITGB5, ITIH3, ITSN1, IVD,
JUP, KALRN, KAT2B, KCNA2, KCNG4, KCNJ10, KCNK1, KCNN2, KCNN3, KCTD5, KDM6A, KIAA1191, KIAA1614, KIAA2012, KIDINS220, KIF1B, KIF1C, KIF21A, KIFC3, KIRREL2, KIRREL3, KLF15, KLHDC7A, KMT5C, KRABD3,
KRCC1, KRT28, KY, KYAT3, LAMA2, LAMA3, LAMA5, LAMP2, LAP3, LCAT, LDHB, LENG8, LFNG, LGALS3BP, LGI1, LGI4, LGR4, LGR6, LHX2, LIF, LIMCH1, LIN52, LIX1, LONP2, LONRF3,
LPAR1, LPCAT3, LRATD1, LRP4, LRRC58, LRRC75B, LRRC9, LSAMP, LUZP2, LXN, LYPD6, LYRM4, MACF1, MAGI3, MAGT1, MALSU1, MANEA, MANSC1, MAOB, MAP2K1, MAP2K5-DT, MAP3K19, MAP4, MARCHF2, MAST4,
MAT2A, MBD2, MCC, MCCC2, MCUR1, ME1, MED12, MEGF10, MEIS2, MERTK, MFAP3L, MFGE8, MFHAS1, MFN1, MGAT5, MGLL, MGST1, MIA, MICAL1, MICAL2, MICOS13, MID2, MIP, MLC1, MLF2,
MMD2, MMUT, MPC1, MPP7, MPV17L2, MR1, MRAS, MSI2, MSMO1, MSX2, MTFR1, MTNR1B, MTOR, MTUS1, MTX3, MUC17, MVK, MYH7B, MYO10, MYO6, MYOM3, MYORG, MYRIP, NAA80, NAAA,
NACC2, NADK, NADK2, NDP, NDRG2, NDUFA10, NDUFA6, NDUFAB1, NDUFB10, NDUFB9, NDUFS5, NDUFV3, NEBL, NEDD4L, NEK7, NGEF, NHERF1, NIM1K, NKAIN4, NLN, NMNAT1, NMUR2, NOTCH2, NPHP3, NPHS1,
NR1D1, NR2E1, NRARP, NRBP2, NRCAM, NRP1, NSDHL, NT5C2, NTM, NTRK2, NTSR2, NUDCD2, NUDT3, NUDT7, NUPR2, NWD1, OAF, OAT, OCRL, OGDHL, OGT, OLFML1, OMG, OPHN1, OPLAH,
OPN5, ORMDL2, OTC, OTX1, OXCT1, PACRG, PADI2, PAMR1, PANK1, PAPSS2, PAQR6, PAQR7, PAQR8, PARD3B, PARP3, PARVA, PAX6, PBX1, PBXIP1, PCDH1, PCDH10, PCTP, PDE8B, PDE9A, PDGFRB,
PDK2, PDK4, PDLIM2, PDLIM4, PDP2, PEA15, PEDS1, PEX11A, PFKFB4, PFKM, PFKP, PFN4, PHGDH, PHKA1, PHKB, PHKG1, PHLPP1, PHYHIPL, PICK1, PIGL, PIGQ, PIK3IP1, PINK1, PIP4P1, PITPNC1,
PKM, PLA2G7, PLAAT3, PLAGL1, PLBD2, PLCD4, PLCH1, PLD2, PLEKHA1, PLEKHB1, PLEKHG1, PLPP3, PLXNB1, PMM1, PMP22, PNISR, PNP, PNPLA2, PNPLA7, POLE4, POLR2M, POLR3H, PON2, POU2AF1, PPARGC1A,
PPEF2, PPIL6, PPP1R3C, PPP1R3D, PPP1R3G, PPP2R5A, PRDM16, PRDX1, PRDX3, PRDX5, PRELID3A, PRELID3B, PRELP, PREX2, PRKDC, PRNP, PRODH, PRR18, PRXL2A, PSAT1, PSD2, PTAR1, PTCH1, PTCHD4, PTGR2,
PTK2, PTPN13, PTS, PTTG1, PXMP4, PYGB, PYGM, PYURF, QDPR, QKI, RAB11FIP4, RAB29, RAB37, RAB9A, RABEP1, RANBP3L, RAPGEF3, RASL11B, RAVER2, RB1, RBP1, RCN2, RETSAT, RFTN2, RFX3,
RFX4, RFXANK, RGMA, RGS12, RGS16, RGS20, RGS7, RHBDD1, RHOQ, RHOU, RIDA, RMND1, RND2, RNF13, RNF182, RNF213, RNF215, ROBO2, RORB, RPE65, RPL3L, RPP14, RREB1, RSRP1, RTP1,
RUFY2, S1PR1, SARDH, SASH1, SC5D, SCARA3, SCG3, SCTR, SDC2, SDC4, SDHA, SEC14L5, SELENOP, SEMA4A, SEMA4B, SEMA6D, SEPTIN9, SERHL2, SERPINH1, SESN1, SFRP1, SFT2D2, SFXN1, SFXN5, SGIP1,
SH3PXD2B, SHC1, SHISA4, SIK3, SIRPA, SLC13A3, SLC13A5, SLC14A1, SLC15A2, SLC1A2, SLC1A3, SLC1A4, SLC20A1, SLC20A2, SLC22A4, SLC25A18, SLC25A3, SLC25A34, SLC25A35, SLC25A42, SLC25A5, SLC26A1, SLC26A6, SLC27A1, SLC2A1,
SLC30A10, SLC30A9, SLC35G2, SLC38A3, SLC39A12, SLC3A2, SLC41A1, SLC48A1, SLC4A4, SLC61A1, SLC6A1, SLC6A11, SLC71A1, SLC7A10, SLC7A11, SLC7A2, SLC8B1, SLCO1C1, SMIM15, SMIM3, SMIM38, SMPD1, SMPDL3A, SNAPIN, SNTA1,
SOAT1, SOD3, SON, SORBS1, SORBS3, SORCS2, SORL1, SORT1, SOX1, SOX9, SPAG1, SPAG5, SPAG9, SPARCL1, SPATA22, SPEF2, SPIRE1, SRGAP3, ST18, ST3GAL4, ST6GALNAC5, STARD8, STK38L, STON2, STT3B,
SUGCT, SUOX, SVIP, SYNE1, SYPL2, SYTL2, TACO1, TAF13, TAGLN3, TANK, TBC1D10A, TBCEL, TCN2, TDRD3, TEAD1, TEKT1, TENM3, TESK2, TEX9, TFCP2L1, TGFBRAP1, THEM4, THRSP, TIFA, TIMP3,
TJP1, TLCD1, TLE4, TLR3, TM7SF2, TM9SF2, TMBIM1, TMC7, TMCC1, TMEM129, TMEM179B, TMEM185A, TMEM200C, TMEM205, TMEM229A, TMEM41B, TMEM44, TMEM47, TMEM94, TMOD2, TNFRSF19, TNFSF13, TNIK, TOM1L1, TOM1L2,
TP53BP2, TP53INP2, TPBG, TPCN1, TPI1, TPMT, TPP1, TPRKB, TRAF7, TRIL, TRIM44, TRIM8, TRIM9, TRPS1, TSC22D4, TSPAN14, TSPAN7, TSPAN9, TST, TTC23, TTYH1, TTYH3, TULP3, TXLNB, TXNIP,
UBA2, UGP2, UPP1, USP54, USP6NL, VCAM1, VCL, VEGFA, VPS26C, VPS37C, VTA1, WASF3, WASHC2C, WFS1, WLS, WNK1, WNK2, WWC1, WWTR1, YAP1, ZBTB20, ZDHHC9, ZEB1, ZFP36L2, ZFYVE21,
ZHX1, ZIC2, ZIC5, ZNF106, ZNF217, ZNF467, ZNRF3

Decreased expression (869):
ABCG1, ABCG2, ABHD12, ABHD2, ABTB2, ACAN, ACAP3, ACHE, ACKR3, ACSL5, ADAM12, ADAM18, ADAM9, ADAMTS6, ADARB2, ADCY5, ADD2, ADGB, ADGRB1, ADORA1, AEBP1, AFAP1L2, AFF2, AGAP1, AGAP2,
AGFG1, AGRN, AHI1, AK5, AKAP12, AKAP13, ALDH1A2, ALDH1L2, AMPD3, AMZ1, ANGPTL1, ANKFN1, ANKRD44, ANKS1B, ANO2, APOLD1, ARFGEF3, ARHGAP20, ARHGAP31, ARHGAP33, ARHGAP44, ARHGEF7, ARK2C, ARL2BP, ARL4A,
ARL4C, ARMCX4, ARMH4, ARSB, ARSJ, ARVCF, ASCL1, ASIC1, ASIC2, ASIC4, ASNS, ASTE1, ATCAY, ATP13A3, ATP1A1, ATP1A3, ATP2B3, ATP8A2, ATP9A, B3GALNT1, B3GAT1, B3GAT2, B3GNT5, B3GNT7, B4GALNT1,
B4GALT2, BAIAP2, BARX2, BASP1, BCAT1, BEAN1, BEX2, BEX4, BID, BRINP1, BRINP2, BRINP3, BSCL2, BUB1B, C14orf132, C1GALT1, C1orf21, C1QL1, C1QL2, C1QTNF1, C2CD5, CACNA1A, CACNA1C, CACNA1E, CACNA1G,
CACNA2D1, CACNA2D3, CACNG4, CACNG5, CACNG7, CADM3, CADPS, CALCRL, CALD1, CALM2, CALY, CAMK2B, CAMK2N2, CASK, CASKIN2, CAV1, CCDC120, CCDC184, CCND1, CD200, CD276, CD9, CDC42EP5, CDH13, CDH24,
CDH6, CDK14, CDK4, CDK5R1, CDK6, CDKL5, CDO1, CELF3, CERS6, CFAP69, CHADL, CHD5, CHD7, CHGA, CHGB, CHIC2, CHL1, CHRM1, CHRNA4, CHST11, CHST15, CHST3, CHST5, CILP2, CIT,
CLEC14A, CLGN, CLSTN1, CLSTN3, CLXN, CMTM4, CNIH2, CNN2, CNNM1, CNOT6L, CNTLN, CNTN1, COBL, COBLL1, COL12A1, COL15A1, COL3A1, COMP, CP, CPNE8, CRACD, CREB5, CREBRF, CREG2, CRMP1,
CRYL1, CSMD1, CSMD2, CSMD3, CSNK1D, CSPG4, CSRNP3, CTNNB1, CTTNBP2NL, CTXN1, CXADR, CYFIP2, CYGB, CYP26B1, CYRIA, DAB2, DCAF7, DCT, DCX, DDX6, DGKK, DISP2, DLG3, DLL1, DLL3,
DMRTA1, DMRTB1, DNAH5, DNM1, DOCK3, DOCK9, DPP6, DPYSL3, DRD5, DSCAM, DSCAML1, EEF1A2, EEIG2, EHD3, EHD4, ELAVL4, ELF2, ELFN1, ELFN2, ELMO1, ELOVL6, EMID1, EML4, EMP1, ENC1,
ENTPD7, ENTREP2, EPB41, EPHA5, EPN2, ERBB4, EVI5L, F2R, FAM114A1, FAM117B, FAM169A, FAM3C, FAR1, FBLL1, FBLN7, FBP1, FBXL14, FBXL16, FBXL2, FBXO7, FCHSD2, FEM1B, FHL2, FIP1L1, FLRT3,
FMNL1, FMOD, FN1, FNDC3A, FNIP2, FOSB, FRY, FRZB, FSTL4, FSTL5, FXYD6, GABRA1, GABRA3, GABRB2, GABRB3, GABRE, GAD1, GAL3ST1, GALNT10, GALNT2, GALNT3, GATAD2B, GDAP1, GFOD1, GFPT2,
GFRA2, GJC3, GLCE, GM2A, GNAL, GNB4, GNG2, GNG3, GNG4, GOLT1B, GPC1, GPCPD1, GPHRA, GPR132, GPR137B, GPR149, GPR158, GPR17, GPRASP1, GPSM2, GPT2, GRIA3, GRIA4, GRID1, GRIK3,
GRIN2D, GRIN3A, GRM5, GRM7, GSG1L, GSX1, GTF3C4, GUCY2F, H3-3B, HAP1, HAS2, HECW1, HFM1, HIP1, HIPK1, HNRNPA0, HNRNPA1, HNRNPUL1, HOOK1, HRK, HSF2, HSPG2, HTR5A, HUNK, ICA1,
ICA1L, IFITM10, IFTAP, IGF2, IGFBP3, IGSF10, IGSF21, IGSF9B, IL1RAP, IMPDH1, INAVA, INKA2, INPP4B, INTS14, IPCEF1, IRAK1BP1, IRX1, ISOC1, ITGA8, ITGA9, ITGAV, JAK2, JAKMIP2, JAM3, KCNB1,
KCNB2, KCNC3, KCND2, KCND3, KCNE4, KCNH5, KCNH8, KCNIP1, KCNIP3, KCNK3, KCNMA1, KCNMB4, KCNQ5, KCNV1, KHDRBS2, KIAA1549, KIAA1549L, KIF11, KIF21B, KIF26B, KIT, KLF2, KLF4, KLHDC10, KLHL13,
KLK9, L1CAM, LAD1, LAMA1, LAMA4, LBH, LHFPL3, LIG1, LIMA1, LIMS2, LINGO1, LINGO3, LMNA, LMNB1, LMO3, LMTK2, LNX1, LOC728392, LORICRIN, LOX, LPCAT1, LPCAT2, LRFN5, LRP1, LRP11,
LRP1B, LRP6, LRRC1, LRRC4, LRRC4C, LRRC8B, LRRC8D, LRRN1, LRRN2, LRRTM1, LRRTM2, LRRTM3, LRRTM4, LSM7, LTBP4, LUM, LYPD1, MACO1, MACROH2A2, MAF, MAFK, MAGED1, MAGEE1, MAML1, MAMLD1,
MAN2A1, MAN2B1, MANEAL, MAP3K1, MAPK9, MARCHF1, MARCHF5, MARCHF9, MARCKS, MARCKSL1, MAST1, MATN4, MB21D2, MC5R, MCF2L, MCM2, MED26, MED9, MEGF11, MELK, MEOX1, MEST, MFSD6, MGAT4A, MGAT5B,
MIDN, MINAR2, MKI67, MMP15, MMP16, MMP17, MMP2, MMP24, MORF4L2, MPP2, MPZL1, MREG, MSRB3, MTMR7, MTSS1, MYCL, MYEF2, MYO16, MYO1B, MYO5A, MYT1L, N4BP1, NALCN, NALF1, NANOS1,
NAP1L1, NAP1L5, NAV1, NAV3, NBEA, NCALD, NDFIP1, NELL2, NETO1, NETO2, NEU4, NEXMIF, NFATC1, NFATC2, NGB, NHSL3, NKAIN3, NKRF, NLGN1, NLGN2, NLGN3, NMNAT2, NOVA1, NOVA2, NPSR1,
NPTXR, NRP2, NRXN2, NRXN3, NSG1, NSG2, NTN1, NTRK3, NUP210, NXPH1, OLFM1, OPCML, OPRL1, OSBPL8, OSTF1, P2RX7, P2RY1, PACS1, PAK3, PAK6, PANX1, PAPSS1, PAQR9, PARD6G, PARP1,
PBK, PCBP3, PCDH15, PCDHA12, PCDHA5, PCDHA8, PCDHB15, PCDHB2, PCSK1N, PDE2A, PDE3A, PDE3B, PDE4D, PDGFRA, PDXK, PDZD2, PDZRN4, PGBD5, PGRMC2, PHF6, PHLDB1, PHLPP2, PIANP, PID1, PIK3CB,
PKIA, PKMYT1, PKNOX2, PLEKHA6, PLLP, PLPP4, PLPPR1, PLPPR4, PLPPR5, PLRG1, PLXNA2, PLXNA3, PLXNB3, PMEPA1, PNCK, PNLIP, PNMA8A, PNMA8B, PODXL2, POPDC1, PPFIA2, PPFIBP1, PPM1L, PPP1R12A, PPP1R14C,
PPP2R2A, PPP2R5E, PPP4R4, PRKCA, PRKCB, PRKCQ, PRKG1, PRKG2, PROKR1, PRR36, PRRG3, PRUNE2, PTBP3, PTER, PTPN14, PTPN5, PTPRE, PTPRJ, PTPRK, PTPRN, PTPRN2, PTPRO, PTPRR, PTPRS, PTPRU,
PXDC1, QPCT, QRICH1, RAB11A, RAB8B, RALGPS2, RALYL, RAP1GAP, RAP2A, RAPGEF2, RAPGEF6, RAPH1, RASGEF1B, RASGRF1, RBFOX1, RBM3, RBP4, RCC2, RCN1, RCOR1, REEP1, RELL1, RET, REV3L, RGS4,
RIPPLY2, RLBP1, RLF, RNF144A, RNF144B, RNF150, RNF152, RNF157, RNF208, RNF32, RNF43, RPH3A, RPL13, RPS6KA3, RPS6KA6, RSPRY1, RTF1, RTN1, RUFY3, RUSC1, SAMD12, SAP30, SAPCD1, SAPCD2, SBF2,
SCN1A, SCN2A, SCN3A, SCN3B, SDC3, SDK1, SEC22C, SEMA3D, SEMA3E, SEMA4F, SEMA5A, SEMA5B, SERINC2, SERINC5, SEZ6, SEZ6L, SGCD, SGK1, SGSM1, SH3BP4, SH3D19, SH3GL2, SHANK3, SHC2, SHC4,
SHISA6, SHISA7, SIK2, SLC12A6, SLC16A12, SLC16A14, SLC1A1, SLC22A17, SLC2A13, SLC2A3, SLC35E3, SLC35F1, SLC38A2, SLC4A10, SLC5A7, SLC6A13, SLC7A1, SLC7A3, SLC7A6, SLC8A1, SLC8A2, SLC8A3, SLC9A2, SLCO5A1, SLITRK1,
SLITRK3, SLITRK4, SLITRK5, SLITRK6, SLPI, SMC1B, SMG7, SMOC1, SMYD2, SNAP91, SNCAIP, SNX22, SOCS3, SORBS2, SORCS1, SORCS3, SOWAHA, SOX10, SOX3, SOX4, SOX6, SPATA13, SPATS2L, SPIRE2, SPOCK2,
SPON1, SPP1, SPPL2B, SPRN, SPRY1, SPTAN1, SPTB, SRSF12, SRSF6, SS18, SSTR1, ST7, ST8SIA1, ST8SIA3, STARD9, STAT1, STEAP2, STIM2, STK24, STK26, STK32A, STOX1, STRN4, SULF1, SULF2,
SULT4A1, SUSD4, SUSD5, SUV39H1, SUV39H2, SYN1, SYNGR3, SYNJ1, SYT14, SYT16, SYT4, SYT5, SYT6, TACC2, TAFA1, TAFA4, TAGLN2, TANC1, TBC1D9, TCEAL5, TCERG1, TENM1, TFG, TGFA, TGFB1I1,
THSD4, TIAM1, TLE3, TLN2, TLR5, TMEM108, TMEM127, TMEM132B, TMEM132D, TMEM163, TMEM178A, TMEM178B, TMEM179, TMEM200A, TMEM229B, TMEM255A, TMEM255B, TMEM263, TMEM271, TMEM59L, TMEM63C, TMEM64, TMPO, TMPRSS3, TMX4,
TNFRSF21, TNKS, TNPO1, TNRC18, TNS3, TOX3, TP53BP1, TPM1, TPST1, TRIM46, TRIM67, TRIO, TRO, TRPV2, TSHZ2, TSHZ3, TSPAN13, TSPAN6, TSPOAP1, TTC3, TTLL1, TUB, TUBA1A, TUBB, TWSG1,
UBFD1, UCHL1, UGCG, UGDH, UHRF2, UNC5A, UNC5C, UNC79, UNC80, USP13, USP22, USP24, USP3, UST, VAT1L, VCAN, VIPR2, VLDLR, VSTM2B, VWC2, VWF, VXN, WAC, WDR1, XKR4,
XYLT1, YPEL4, YWHAH, ZBTB7A, ZC3HAV1, ZCCHC14, ZDHHC14, ZDHHC15, ZDHHC2, ZDHHC22, ZNF462, ZNF488, ZNF622, ZNF704, ZNF711, ZNF827, ZSCAN18, ZSWIM5, ZXDC

Gene list: GSE210580_0_v_11_rag2_mouse
opc control pair cerebral cortex rag2 sex male vs astrocyte ko pair cerebral cortex rag2 / sex female (RummaGEO, )
Study: GSE210580
Link: https://rummageo.com/term-search?q=GSE210580
